BRD-K69491845
Homo sapiens, Harmonizome dataset LINCS L1000 CMAP Chemical Perturbation Consensus Signatures

Set type: small molecule perturbation
Association: gene-small molecule associations by differential expression of gene following small molecule perturbation
Measurement: gene expression by L1000 assay

Increased expression (212):
TOM1L1 NFE2L3 TBC1D19 HFE NECAP1 AIRIM HSP90B2P SCG5 ADAMTS12 GLYR1 PCSK1 NFS1 TRPA1 HOXA2 FGF2 ZKSCAN4 GABRA4 GUSB MANSC1 EIF2B3 KLHDC10 MED8 BTN3A3 FOXF1 ZCCHC8
GLCE CYP2B6 NUP42 ITGB5 STK25 DUSP6 LY6G6C IL11 DNAJC24 UFSP2 GTPBP2 ARHGAP25 DYNC1I1 PRKAB1 VPS50 BBS9 SMARCA1 PIGK CD302 NDUFA10 APP KERA NVL BCHE NMU
SEMA3E COPS3 PDE4C JARID2 RAB7A ADGRA2 LARP4 NLRP1 SFT2D2 GPR19 CROCCP2 SLC35A1 STK32B SCML2 TAS2R8 ETFDH AADAC CHMP3 TMEM268 NSUN7 BTN2A1 AP3M2 SRD5A1 KLF11 SEMA3A
ARHGAP45 SSX1 HSD11B1 SPSB3 NIPSNAP3B MAGEL2 PCDH7 RAE1 BLZF1 CKAP4 PCMTD2 SEPTIN2 BDNF IL1B GALNT11 SS18L1 CRTAM MLX KCNH2 MAP3K7 PSG9 TRMT2B LRTM1 KPNA6 EHHADH
ANKRD55 CSRNP2 TTTY15 PDE1C CSAD NAV3 HPF1 CLEC2B ATP5IF1 CCDC15 STX18 SPG7 SUPT4H1 HSPA1A ISL1 CXCL8 MCM2 PITX2 ITFG1 SNX2 PLA2G12A GSAP TPK1 ABHD10 NSUN5P1
CCL20 BSDC1 FCMR SEC22A PPT1 RPP40 TFAP2A UBE2L6 ACTC1 ZKSCAN8 ACKR5 RFC4 MYL4 DEFB4A GAL GRIN2A ASB8 ZNF467 RRP15 ATG4B KRTAP4-7 RTL8A KCTD13 FYB1 RBM48
SMAD5-AS1 IMPACT NR0B1 PMCH FSCN3 ASB9 PMCHL1 EZH2 CBR1 ARL4A AMMECR1 RBM28 RAB11A BTN1A1 STAG3L4 ADD3 NPTX1 ICAM1 YIPF3 TMSB15A MINK1 VNN2 SLC4A1AP RPAP3 ZNF767P
CSTF2T F10 BTN3A1 MCUB PIGL RIC3 KANSL2 TBC1D8 CNOT2 CD34 OR12D3 PGRMC2 TMEM39A KDM6B SYT13 BMP5 MCTP1 ECT2 FN3KRP HMGCR TBC1D30 NDFIP1 UBB PPWD1 TJAP1
CDH7 CYP39A1 G6PC2 ZNF770 THUMPD1 RIOK2 MYOZ1 KRT38 GSE1 SLC33A1 CAMTA2 ST18

Decreased expression (304):
GSTM1 KIF1C GSTM2 CEBPA LOXL1 RNF31 POLG MEGF8 SMG5 PLPPR3 PEX16 VPS13D IRGQ NR6A1 P2RX3 NSMF HNF1B TCEA1 PHF7 CYP2W1 POM121 SPAG8 BARX2 UCP3 RFX2
ELAVL1 ENTPD6 CAB39L SLC1A3 XRCC3 NOP14-AS1 SPEF1 GMDS PRR7 MGAT3 DTX4 UBR5 SLC37A1 PCDHB12 TCF15 APC2 ABR SLC35C1 PRKDC EXD3 IGF2-AS ADCY8 DYRK1B AEN MRPL23
DZIP1 RRAS2 NTM PTGES2 P2RY2 EBI3 ATP10A NACC2 BAX CORT ADISSP CD70 RPL36 IRF5 OSGIN1 MCM4 FOXC1 USP34 XPO7 TLX2 HRH2 IFRD2 RBM15B AGAP2 CHIT1
KRT3 CLDN9 ZFTRAF1 SLC35D1 TP53TG5 PPP2R2D ATP13A2 TRAK1 CCL1 ADRA2C ACVR2B BRPF1 NRG2 FAT2 B4GALT7 POU2F2 R3HCC1 BIRC7 PCDH1 DEAF1 NPAS3 DHCR24 PARD3 SWAP70 MKRN3
MAP1LC3C PMP2 STK24 NUDT18 IL3RA KPNA3 AP1S1 ECSIT PTBP3 RRP9 CD177 UBTD1 MRPS12 TUSC2 MYBPC3 BAHCC1 DMD IGSF9B WSCD1 ZFP36L1 KCNIP2 TGIF2 IMPDH2 PTPRS KCNQ4
GPX4 CDS2 ARMC6 MSI1 COX5A NIPBL ZBTB32 CCDC85B USP20 ANOS1 EPN1 CDT1 PRMT1 OR10H1 ERCC2 TRAPPC10 LRP3 RAPGEF1 SIGLEC8 MAP4K2 VRTN RUVBL2 DCAKD PRMT2IP A4GALT
WFDC8 GP1BB FOXJ1 SLC7A1 PYY2 CTSD ADGRF1 EHD4 SSTR5 DLGAP5 LTA IFI30 TUT1 CSNK2A1 ALAD ENTPD2 ARHGEF18 UNC119B PLAAT2 ZNF358 RAB14 IFNAR2 USP19 TRIP10 HMHB1
ELAVL3 NXPE3 MGAT4B SYNE3 KCNH4 TPM4 WDR4 TMOD3 SSNA1 PGLS CLDN8 DLST PABPC3 APH1A CDK5R2 GRIK4 SYNGR3 MAPK4 HNRNPUL2 PALS1 RNLS BICRA P3H3 EEF1AKMT2 SLC6A11
EIF2S3 SLC23A2 GLUD2 FARSA PRSS23 DAZAP1 PYY FAM182A FOXN3 GFER GTF2F1 PLCH2 PML MAP4 TONSL EXTL3 CAPN5 THEM6 VANGL1 EXOC5 MKI67 GLP1R POLH DHRS2 B3GNT2
MMP28 PPP6R1 TMED9 IKZF4 ANKRD53 KCTD17 CARM1 BATF3 SORBS1 TRMT61A RRP1B AGPAT2 SEMA3G NTN3 APOBEC3F RCC1 CELA2B DAPK1 FAM174C KRT16 SPP1 FBXL8 TRPV4 ILK TBC1D16
SMG7 GATA2 TAF10 NF2 TRIM5 PYGB PPM1G PALLD HDHD3 FGF17 YJU2 NDC1 TBC1D9B CHPF2 LRFN3 SHC3 TMEM115 RAB11FIP3 TUBA4B FKBP5 GNL1 HOXC8 CBX6 LILRB3 PARD6A
ME2 HRAS PPP4R3A POLL NR2E1 LIMD2 MFGE8 LIPE CTNNB1 ADAM19 SAE1 NPR1 FDXR KCNQ1DN RGS9 GTF3C5 HKDC1 SACS RBM17 PTTG1IP HS6ST1 IQCC TMPRSS2 PIK3R1 GPX3
LARP1 PRDM8 ESPN PCDHGB4
